Set: TEX261
Organism: Homo sapiens
Source: Harmonizome dataset CM4AI KOLF21J CRISPRi Gene Perturbation Atlas
Set type: gene perturbation
Association: gene-gene perturbation associations by differential expression of gene A following perturbation of gene B
Measurement: gene expression by RNA-seq
testis expressed 261 (NCBI Entrez Gene Database, 113419)

Increased expression (225):
FUT3, MORC1, POMC, SUN3, ANXA8, KLF1, LRRC56, CCL5, SKOR2, CHRD, RGS21, IL6, ATP2B3, GPBAR1, OR52A5, CIMAP2, MB, GPR149, TMEM132C, ISM2, DEFB134, DND1, FAM180B, CDH5, TSSK4,
GNLY, FBXL8, ZNF492, UPK3B, FAM90A26, SRPX2, CFHR4, GOT1L1, PAX6, PLIN4, SP7, TCAF2, NOTUM, EDDM3A, RGPD3, LRRC63, MYO1A, SLC22A9, GIMAP4, TAL2, FABP1, TEX13B, AIPL1, RAX, OR10A3,
FNDC7, TUBB1, MFAP4, NDST4, P2RY8, STYXL2, CLDN16, HTRA4, RD3, TMIGD1, PDF, SPATA25, IMPG1, H3-5, DERPC, SPATA31H1, LY6S, EPCIP, C1orf232, TERB1, VXN, TBXT, PYDC5, GATA5, MS4A5,
GGT5, NKX2-6, PCDHA7, CAPN14, FOXD1, ACOT1, CYP26C1, SLC22A11, TUBA3D, AMBN, PRG4, PNPLA1, STARD6, SBSN, CCR3, SLC9A3, CACNA1S, CYP3A4, SPMIP11, CTSS, NXF2B, OR1B1, ROS1, CALML6, DNAJC22,
ERP27, AOC3, PXT1, HHIPL2, OR56B1, LAMP3, GALNT15, POF1B, GRAPL, LRRC31, THEM5, KCNC2, PSMD14, EDN3, AKR7A3, LRRC25, FBXO47, CATIP, TEKT2, APBB1IP, ENTPD8, MAB21L3, APOC2, HKDC1, GLT1D1,
GLOD5, GCOM1, CPSF4L, C11orf97, ZNF541, PSMA8, TMPRSS15, GJC2, R3HDML, MNX1, OR6B1, C17orf78, AOC1, DMRTB1, NLRP3, CLEC2A, ASCL2, CTAG2, PCDHGA11, CCDC83, CACNG3, IFNE, PADI4, NAGPA, UPK1A,
FRMPD2, PQBP1, TNFSF4, IL31RA, BCKDHB, ADM, STAMBP, RLIG1, CORO2A, ARHGAP4, CWF19L1, RFESD, BLTP2, MCAT, ELL3, CATSPERT, TMIGD2, SAE1, GSTO1, IKBIP, KIRREL3, MACROD2, TBC1D31, DHCR7, PIK3R6,
ZNF697, PRKD3, EVC, SECISBP2, KIT, STAT5A, CELSR3, CD300A, ZNF843, EXOC3, HSPB6, ZMYND15, ERICH6, TMEM171, RASSF6, CCDC25, CACNG2, MAN2C1, PDE4D, GATD1, CMKLR2, RNF220, MCUB, CASP3, PHC1,
ELF2, AFG2A, SHOC1, ZNF397, NPY1R, TDRD3, NEU3, CHUK, GOLIM4, BCL7B, CTSV, KATNIP, PLA2G4A, IGSF9, KLK8, GLI4, PUM3, CDO1, PRKAB1, DAB1, DCBLD2, ZNF883, WDHD1, CHTOP, SUB1

Decreased expression (83):
- CCDC177 (coiled-coil domain containing 177)
- C5AR1 (complement C5a receptor 1)
- CYP2J2 (cytochrome P450 family 2 subfamily J member 2)
- SSC5D (scavenger receptor cysteine rich family member with 5 domains)
- ASMT (acetylserotonin O-methyltransferase)
- DPF3 (double PHD fingers 3)
- UNC13C (unc-13 homolog C)
- LEKR1 (leucine, glutamate and lysine rich 1)
- NPFF (neuropeptide FF-amide peptide precursor)
- CHAD (chondroadherin)
- CCNO (cyclin O)
- RAB7B (RAB7B, member RAS oncogene family)
- LOXL4 (lysyl oxidase like 4)
- BRINP2 (BMP/retinoic acid inducible neural specific 2)
- CPLX3 (complexin 3)
- ERVFRD-1 (endogenous retrovirus group FRD member 1, envelope)
- CRYGN (crystallin gamma N)
- GABRA6 (gamma-aminobutyric acid type A receptor subunit alpha6)
- APOB (apolipoprotein B)
- GDPD3 (glycerophosphodiester phosphodiesterase domain containing 3)
- EMP1 (epithelial membrane protein 1)
- SPAAR (small regulatory polypeptide of amino acid response)
- SYNGR4 (synaptogyrin 4)
- ZNF304 (zinc finger protein 304)
- ZBBX (zinc finger B-box domain containing)
- DIABLO (diablo IAP-binding mitochondrial protein)
- ARG1 (arginase 1)
- TEX261 (testis expressed 261)
- MINPP1 (multiple inositol-polyphosphate phosphatase 1)
- NSL1 (NSL1 component of MIS12 kinetochore complex)
- TMEM106A (transmembrane protein 106A)
- TOX3 (TOX high mobility group box family member 3)
- PSAP (prosaposin)
- FNDC4 (fibronectin type III domain containing 4)
- FOXL2 (forkhead box L2)
- TBC1D8 (TBC1 domain family member 8)
- KIF26A (kinesin family member 26A)
- POLL (DNA polymerase lambda)
- SNAPC5 (small nuclear RNA activating complex polypeptide 5)
- SLC25A36 (solute carrier family 25 member 36)
- PBX4 (PBX homeobox 4)
- RWDD4 (RWD domain containing 4)
- MBTD1 (mbt domain containing 1)
- RMI2 (RecQ mediated genome instability 2)
- RNF185 (ring finger protein 185)
- RNF4 (ring finger protein 4)
- NECAB3 (N-terminal EF-hand calcium binding protein 3)
- UBALD1 (UBA like domain containing 1)
- MTMR8 (myotubularin related protein 8)
- ARF3 (ARF GTPase 3)
- CBX6 (chromobox 6)
- TRAPPC2B (trafficking protein particle complex subunit 2B)
- KCNAB1 (potassium voltage-gated channel subfamily A regulatory beta subunit 1)
- PNPLA4 (patatin like domain 4, phospholipase and triacylglycerol lipase)
- ST8SIA2 (ST8 alpha-N-acetyl-neuraminide alpha-2,8-sialyltransferase 2)
- FGF18 (fibroblast growth factor 18)
- FMO3 (flavin containing dimethylaniline monoxygenase 3)
- SYNPO (synaptopodin)
- PLPP7 (phospholipid phosphatase 7 (inactive))
- TMPRSS11E (transmembrane serine protease 11E)
- ANGPT1 (angiopoietin 1)
- TLCD3B (TLC domain containing 3B)
- TARBP1 (tRNA guanosine 2 -O-methyltransferase TARBP1)
- CCDC7 (coiled-coil domain containing 7)
- ANKRD35 (ankyrin repeat domain 35)
- CCDC74A (coiled-coil domain containing 74A)
- SAP30BP (SAP30 binding protein)
- TMEM223 (transmembrane protein 223)
- KIF1A (kinesin family member 1A)
- HDX (highly divergent homeobox)
- CTTNBP2 (cortactin binding protein 2)
- PSEN1 (presenilin 1)
- CIAPIN1 (cytokine induced apoptosis inhibitor 1)
- RPGRIP1L (RPGRIP1 like)
- FGD1 (FYVE, RhoGEF and PH domain containing 1)
- ZNF296 (zinc finger protein 296)
- DUSP12 (dual specificity phosphatase 12)
- ATP9A (ATPase phospholipid transporting 9A)
- SCAMP3 (secretory carrier membrane protein 3)
- CCP110 (centriolar coiled-coil protein 110)
- CD4 (CD4 molecule)
- CDH24 (cadherin 24)
- CPQ (carboxypeptidase Q)
